Organism: Homo sapiens
Source: Harmonizome dataset CMAP Signatures of Differentially Expressed Genes for Small Molecules
Set type: small molecule perturbation
Association: gene-small molecule associations by differential expression of gene following small molecule perturbation
Measurement: gene expression by microarray

Increased expression (97):
- ACAA2 (acetyl-CoA acyltransferase 2)
- ALPK1 (alpha kinase 1)
- ATF7IP (activating transcription factor 7 interacting protein)
- ATG16L1 (autophagy related 16 like 1)
- BIRC3 (baculoviral IAP repeat containing 3)
- BRF1 (BRF1 general transcription factor IIIB subunit)
- C5AR1 (complement C5a receptor 1)
- CCDC30 (coiled-coil domain containing 30)
- CCDC85B (coiled-coil domain containing 85B)
- CDK17 (cyclin dependent kinase 17)
- CEMP1 (cementum protein 1)
- CES3 (carboxylesterase 3)
- CHRNA2 (cholinergic receptor nicotinic alpha 2 subunit)
- CLCN7 (Cl-/H+ antiporter 7)
- CLSTN3 (calsyntenin 3)
- CNKSR2 (connector enhancer of kinase suppressor of Ras 2)
- COL9A3 (collagen type IX alpha 3 chain)
- CREBZF (CREB/ATF bZIP transcription factor)
- DDX51 (DEAD-box helicase 51)
- DLGAP4 (DLG associated protein 4)
- DPF1 (double PHD fingers 1)
- E2F2 (E2F transcription factor 2)
- EHD2 (EH domain containing 2)
- ELP6 (elongator acetyltransferase complex subunit 6)
- EPB41L1 (erythrocyte membrane protein band 4.1 like 1)
- FGF5 (fibroblast growth factor 5)
- FLJ11710
- FXYD2 (FXYD domain containing ion transport regulator 2)
- G3BP1 (G3BP stress granule assembly factor 1)
- GABBR2 (gamma-aminobutyric acid type B receptor subunit 2)
- GGT1 (gamma-glutamyltransferase 1)
- GLS (glutaminase)
- GMPR (guanosine monophosphate reductase)
- GP6 (glycoprotein VI platelet)
- GPR15 (G protein-coupled receptor 15)
- GUCA1B (guanylate cyclase activator 1B)
- HFE (homeostatic iron regulator)
- HHAT (hedgehog acyltransferase)
- HOXA10 (homeobox A10)
- HPGD (15-hydroxyprostaglandin dehydrogenase)
- HPS1 (HPS1 biogenesis of lysosomal organelles complex 3 subunit 1)
- ICA1 (islet cell autoantigen 1)
- IGFBP3 (insulin like growth factor binding protein 3)
- IGL (immunoglobulin lambda locus)
- KANSL1L (KAT8 regulatory NSL complex subunit 1 like)
- KIF1C (kinesin family member 1C)
- KLHL28 (kelch like family member 28)
- LCOR (ligand dependent nuclear receptor corepressor)
- LILRA6 (leukocyte immunoglobulin like receptor A6)
- LOC390998
- LSM14B (LSM family member 14B)
- MAN1C1 (mannosidase alpha class 1C member 1)
- MCFD2 (multiple coagulation factor deficiency 2, ER cargo receptor complex subunit)
- MEGF6 (multiple EGF like domains 6)
- MFAP3L (microfibril associated protein 3 like)
- MMP3 (matrix metallopeptidase 3)
- MST1R (macrophage stimulating 1 receptor)
- NBR2 (neighbor of BRCA1 lncRNA 2)
- NEUROD4 (neuronal differentiation 4)
- NRF1 (nuclear respiratory factor 1)
- NTN1 (netrin 1)
- PCDH9 (protocadherin 9)
- PER2 (period circadian regulator 2)
- PHLDA1 (pleckstrin homology like domain family A member 1)
- PKNOX2 (PBX/knotted 1 homeobox 2)
- PLEC (plectin)
- POPDC3 (popeye domain cAMP effector 3)
- POU2F2 (POU class 2 homeobox 2)
- PPP1R14D (protein phosphatase 1 regulatory inhibitor subunit 14D)
- PRAMEF12 (PRAME family member 12)
- PTGDS (prostaglandin D2 synthase)
- RAB6B (RAB6B, member RAS oncogene family)
- RAP1GAP (RAP1 GTPase activating protein)
- RARG (retinoic acid receptor gamma)
- RASL11B (RAS like family 11 member B)
- RERE (arginine-glutamic acid dipeptide repeats)
- RIMS2 (regulating synaptic membrane exocytosis 2)
- RNF6 (ring finger protein 6)
- RO60 (Ro60, Y RNA binding protein)
- RPH3A (rabphilin 3A)
- RUNX1 (RUNX family transcription factor 1)
- SAGE1 (sarcoma antigen 1)
- SARM1 (sterile alpha and TIR motif containing 1)
- SERPINB13 (serpin family B member 13)
- SERPINI2 (serpin family I member 2)
- SLC24A1 (solute carrier family 24 member 1)
- SLC2A5 (solute carrier family 2 member 5)
- SP100 (SP100 nuclear body protein)
- SRCAP (Snf2 related CREBBP activator protein)
- SRRT (serrate, RNA effector molecule)
- ST6GAL1 (ST6 beta-galactoside alpha-2,6-sialyltransferase 1)
- TFAP2A (transcription factor AP-2 alpha)
- TRIM29 (tripartite motif containing 29)
- WDTC1 (WD and tetratricopeptide repeats 1)
- ZFTRAF1 (zinc finger TRAF-type and ring finger containing 1)
- ZNF747 (zinc finger protein 747)
- ZZEF1 (zinc finger ZZ-type and EF-hand domain containing 1)

Decreased expression (99):
- KLHL3 (kelch like family member 3)
- SP1 (Sp1 transcription factor)
- LY6G6D (lymphocyte antigen 6 family member G6D)
- F13A1 (coagulation factor XIII A chain)
- IGSF6 (immunoglobulin superfamily member 6)
- ADIPOQ (adiponectin, C1Q and collagen domain containing)
- LCT (lactase)
- LIFR (LIF receptor subunit alpha)
- CPLANE1 (ciliogenesis and planar polarity effector complex subunit 1)
- MORC1 (MORC family CW-type zinc finger 1)
- SLC30A3 (solute carrier family 30 member 3)
- KDM8 (lysine demethylase 8 (putative))
- INKA2 (inka box actin regulator 2)
- ARC (activity regulated cytoskeleton associated protein)
- DCBLD2 (discoidin, CUB and LCCL domain containing 2)
- RGSL1 (regulator of G protein signaling like 1)
- GRAMD1C (GRAM domain containing 1C)
- GGTLC1 (gamma-glutamyltransferase light chain 1)
- ELSPBP1 (epididymal sperm binding protein 1)
- ARHGEF17 (Rho guanine nucleotide exchange factor 17)
- PCDHB11 (protocadherin beta 11)
- DNAJC28 (DnaJ heat shock protein family (Hsp40) member C28)
- ACTG2 (actin gamma 2, smooth muscle)
- POU3F2 (POU class 3 homeobox 2)
- GK2 (glycerol kinase 2)
- SHARPIN (SHANK associated RH domain interactor)
- FRS2 (fibroblast growth factor receptor substrate 2)
- ETV4 (ETS variant transcription factor 4)
- YY2 (YY2 transcription factor)
- AOC2 (amine oxidase copper containing 2)
- GSTT4 (glutathione S-transferase theta 4)
- DYM (dymeclin)
- SDC3 (syndecan 3)
- SLC5A1 (solute carrier family 5 member 1)
- ZNF358 (zinc finger protein 358)
- USP29 (ubiquitin specific peptidase 29)
- GNG3 (G protein subunit gamma 3)
- RELB (RELB proto-oncogene, NF-kB subunit)
- LEFTY1 (left-right determination factor 1)
- PAX6 (paired box 6)
- CCDC57 (coiled-coil domain containing 57)
- STAB2 (stabilin 2)
- FBXO4 (F-box protein 4)
- ATP6V0A4 (ATPase H+ transporting V0 subunit a4)
- LHB (luteinizing hormone subunit beta)
- ALOX15 (arachidonate 15-lipoxygenase)
- CD53 (CD53 molecule)
- SORCS3 (sortilin related VPS10 domain containing receptor 3)
- FFAR2 (free fatty acid receptor 2)
- ZFHX4 (zinc finger homeobox 4)
- MAGEB2 (MAGE family member B2)
- DNASE1L3 (deoxyribonuclease 1L3)
- TOR4A (torsin family 4 member A)
- R3HCC1L (R3H domain and coiled-coil containing 1 like)
- SLC5A4 (solute carrier family 5 member 4)
- CELF3 (CUGBP Elav-like family member 3)
- ZSWIM1 (zinc finger SWIM-type containing 1)
- KCNIP1 (potassium voltage-gated channel interacting protein 1)
- SLC10A1 (solute carrier family 10 member 1)
- ZNF613 (zinc finger protein 613)
- LINC01587 (long independently transcribed non-coding RNA 1587)
- CD74 (CD74 molecule)
- CCDC33 (coiled-coil domain containing 33)
- SATB1 (SATB homeobox 1)
- KLK11 (kallikrein related peptidase 11)
- WNT10B (Wnt family member 10B)
- RPS4Y1 (ribosomal protein S4 Y-linked 1)
- TLR2 (toll like receptor 2)
- GPR65 (G protein-coupled receptor 65)
- DNAI2 (dynein axonemal intermediate chain 2)
- USP27X (ubiquitin specific peptidase 27 X-linked)
- SYT13 (synaptotagmin 13)
- SERPINA7 (serpin family A member 7)
- HSD17B14 (hydroxysteroid 17-beta dehydrogenase 14)
- LRP4 (LDL receptor related protein 4)
- SHH (sonic hedgehog signaling molecule)
- IL2RG (interleukin 2 receptor subunit gamma)
- MAP4K2 (mitogen-activated protein kinase kinase kinase kinase 2)
- FAM131B (family with sequence similarity 131 member B)
- NNAT (neuronatin)
- POLL (DNA polymerase lambda)
- BTNL2 (butyrophilin like 2)
- ATP6V1B1 (ATPase H+ transporting V1 subunit B1)
- CLCN6 (Cl-/H+ antiporter 6)
- CRMP1 (collapsin response mediator protein 1)
- ABCC2 (ATP binding cassette subfamily C member 2)
- FXYD5 (FXYD domain containing ion transport regulator 5)
- CFAP68 (cilia and flagella associated protein 68)
- CCL22 (C-C motif chemokine ligand 22)
- YPEL1 (yippee like 1)
- NOL12 (nucleolar protein 12)
- EN2 (engrailed homeobox 2)
- DGCR6L (DiGeorge syndrome critical region gene 6 like)
- TCP10L3 (t-complex 10 like 3 (pseudogene))
- LEFTY2 (left-right determination factor 2)
- PARP3 (poly(ADP-ribose) polymerase family member 3)
- HYAL3 (hyaluronidase 3)
- SH2D3C (SH2 domain containing 3C)
- SKI (SKI proto-oncogene)

Gene list: orlistat-6383
